# FBXL12

Organism: Homo sapiens
Source: CM4AI KOLF21J CRISPRi Gene Perturbation Atlas, Harmonizome

Up-regulated genes (283):
ABCB1 ABCB6 ABHD1 ACAT1 ACP4 ADAM12 ADTRP AGPAT3 AHNAK2 AJM1 AKAP14 ALDH1B1 ALKBH6 ALOX15B ANGPTL6 ANKRD2 APOD ARC ARHGAP24 ASIC4 ATAT1 AZIN2 BAHCC1 BATF2 BEST3
BFSP2 BTLA BTNL3 C1orf162 C7 CALHM1 CALR3 CATIP CCDC17 CDC20B CDH17 CDH5 CEACAM5 CELA3A CFAP53 CFAP97D2 CHCT1 CHRAC1 CHTF8 CIST1 CITED1 CLCNKA CLDN14 CLPTM1L CNR2
COL9A3 COXFA4L2 CPA3 CSAG2 CST11 CSTL1 CTSK CYP2E1 CYP2J2 DCDC1 DDC DHH DMP1 DMRT1 DNAH8 DNAI2 DPEP2 DRC1 DYNAP ECM1 EEF1B2 EFCAB3 ELOVL2 ENTPD8 ERFL
ERVFRD-1 F10 F2 FAM110D FAM209A FAM90A1 FETUB FGF16 FGF21 FGF4 FIMP1 FNDC7 FUT6 GABRA5 GADL1 GDF5 GFRA3 GJB1 GJC2 GLT8D2 GLUD2 GNL3 GPR75-ASB3 GREM2 GSS
GTSF1 GYPB HBA1 HES2 HLX IDO2 IL22RA1 IL32 IMPG2 ITGAE ITIH6 JSRP1 KCNA7 KCNAB1 KCNH5 KCTD11 KHDRBS3 KIF12 KIF5B KISS1 KLHL34 KLLN KNDC1 KNG1 KRT80
KRTAP5-11 LAIR1 LANCL3 LITAFD LMO4 LOC124902694 LRRC24 LY6H LY6K LYG1 LYNX1 MAFB MAGEL2 MEPE METTL6 MFNG MOB4 MRPS2 MTPAP MYL3 MZB1 NDRG1 NDST4 NFAM1 NFE2L2
NGLY1 NMUR2 NOL3 NPAP1 NPIPA7 NPIPB8 NPY2R NRG4 NSUN4 NTSR2 OPA3 OR10R2 OR1I1 OR2B6 OR4D2 OR7D2 OSR2 OTX1 P2RY13 PAG1 PCDHGA12 PDE7B PGA5 PGLYRP1 PHETA1
PHOSPHO1 PLAAT4 PLIN1 PLXDC1 PMFBP1 POTEF POTEI PP2D1 PPP1R9A PRDM15 PRDM8 PRMT5 PRSS55 PSCA PSMG3 PTP4A1 PXDC1 PYM1 QRFP RAD23B RBP7 RDH16 REC114 REN RGR
RHCG RIOK2 RNASE1 ROPN1B RORC RRP9 RSPH9 RSPO1 S100A14 SAMD14 SBK3 SCN11A SCN7A SDSL SELE SERPINA5 SERPINB3 SF3B2 SGPP2 SH2D7 SHE SIRPG SIX3 SLC22A14 SLC24A4
SLC25A27 SLC35D3 SLC38A3 SLC40A1 SLC49A3 SLC6A17 SLC6A3 SLC9B1 SLX1B SMIM5 SMNDC1 SPAG5 SPATA46 SPATC1L SPMIP10 SUPT20HL1 SYT15B TAFA3 TAL2 TAS2R7 TBL3 TBX1 TERB1 TFCP2L1 TFPI
TGFBR1 TGFBR2 TIGD6 TIGIT TMEM132D TMEM151A TMEM221 TMEM40 TMEM45B TNFRSF11A TNFSF9 TRIM8 TRPM2 TSPAN16 TTLL5 TXNRD3 UBA7 UNC119 UPK1A USP2 VIT VN1R1 VPS26C VPS4A WDR55
XIRP2 ZBTB18 ZNF503 ZNF669 ZNF718 ZNF804B ZNF835 ZNF879
